Organism: Homo sapiens
Source: Harmonizome dataset CMAP Signatures of Differentially Expressed Genes for Small Molecules
Set type: small molecule perturbation
Association: gene-small molecule associations by differential expression of gene following small molecule perturbation
Measurement: gene expression by microarray

Increased expression (99):
ADAM22 ADAMTS7 ALDH3B1 ANKLE2 AP2B1 APBB2 AQP4 C3 CABYR CD47 CDC42 CFAP44 CLEC2B CLEC4A CRIP1 CSTF2T DDIT3 DDO DLC1 DNAJC4 DTNA EML2 ENO3 EVA1B EWSR1
FKBP10 FOXO4 FRY GAL3ST4 GOSR2 GPM6B GZMK HPX HSPA6 IFIT5 IFT27 IL1B IL1RAPL2 INPP4A IRS4 ITGAL ITGB3 JADE2 KCNAB1 KCNMA1 KRTAP2-4 KRTAP9-9 LRCH4 MAN1A2 MBD3
MEAK7 MIER2 MIOS MRTFA MSI1 MVB12B NCAM1 NF2 NOP16 NPM3 NR2F6 NRF1 OCA2 OGFR PAPOLA PIP5K1A PPP1R2C PPP2R1B PPP3R1 PRDM1 PTGIS RAB3IL1 RGS12 RIN1 RPS3A
RUNX1 S100A11 SCN1B SGK2 SLC35E2A SMARCA1 SNX13 SOX15 SPDEF SPOCK1 SPTBN1 SSX1 STAT4 STC1 SUPT20H TAOK2 TCL6 TCP11L1 TFDP3 THPO TLR2 TNS1 TOP3B WDR62

Decreased expression (98):
ADGRE5, ADGRG2, AGPAT3, ALG12, ALOX12P2, ALPK1, ANKFY1, ARHGEF16, ATP8B1, B3GALT4, BBC3, BCORL1, C1QTNF3, CAMTA1, CASZ1, CCDC121, CDK3, CIC, CISH, CUEDC1, DDX54, DNAJC28, DNAJC3, EEF2KMT, EFNA3,
EHMT1, EMID1, ERCC6, F8, FAM222B, FBRS, FBXL6, FBXW12, FRMD1, GABRB2, GINS4, GIT1, GSTA4, GTF2H3, GUSBP3, H2AC15, HIRA, HOXC10, HTR1E, HYI, IFT70A, IGFBP6, INO80D, ITGA3, KDM8,
KIAA0894, KLHL27, LAMA5, LOC257152, LOC390998, MAGEA6, MAGI1, MBTD1, MFAP2, MFSD12, MVD, NECAB3, NPTX1, NT5DC3, NUDT18, OSMR, PACS1, PHC1, PMP22, PRRG4, PTK6, RPAP1, RUSC2, SAYSD1, SCRN3,
SLC22A4, SLC44A1, SPACA9, SPAG4, STARD3, STIM1, STX1A, SYNGR3, TENT5C, TIPRL, TRMT2B, USP20, VAX2, VPS33A, XAB2, XPNPEP3, XRCC2, ZNF365, ZNF442, ZNF652, ZNF701, ZNF721, ZNF74

Gene set: cyclic adenosine monophosphate-3531
